# Darinaparsin_CHP-212

Organism: Homo sapiens
Source: Harmonizome dataset Tahoe Therapeutics Tahoe 100M Perturbation Atlas
Set type: drug perturbation
Association: gene-drug perturbation associations by differential expression of gene following drug perturbation
Measurement: gene expression by RNA-seq

Darinaparsin perturbation in CHP-212 cell line (Tahoe Therapeutics)

Increased expression (100):
VCL TLE4 ZSWIM6 FMN1 HSP90AA1 EXT1 MYH9 LSAMP LGR5 HNRNPA2B1 TPM1 SLIT2 GLCCI1 HSPA8 DDX5 TRIO MYCN TRIB2 PDE10A THBS1 PLPP1 HSP90AB1 THSD4 ACTG1 FNDC3A
STK38L KLHL13 CTNND1 MRTFA NPAS2 SIK2 TENM4 PCBP3 FAM107B VMP1 HOMER1 RNF213 STAT1 AHNAK ANTXR1 PDLIM5 FERMT2 PITPNC1 MYO1E TPST1 NR4A3 PBX1 INTS6 PPP1R15A MED13
RIGI GREM2 PDE3A MAN1A1 AMOTL1 HIVEP2 IRS1 HNRNPH1 ACTN1 STAT3 PTPRD TPM4 ADAMTS9 HNRNPU RPL4 SQSTM1 DYNC1H1 KLF6 ARID5B LPIN1 YWHAZ NR4A1 MYO6 SMAD3 ANKS1A
SPTAN1 TANC1 PRKCA GSE1 IGF1R DNM3 STRN3 CUL3 PALLD BCAS3 DNAJA1 TIMP3 NPM1 ASPH RPL23 IMMP2L EEF2 IGF2R HSPH1 TPT1 SET PARD3 ZMIZ1 SYNPO2 CTNNB1

Decreased expression (100):
IGF2 DDX1 NRG1 GAPDH NDRG1 PABPC1 LIMCH1 GULP1 REV3L P4HB RBPJ MAP1B GPC5 MEF2A GDF15 GOLGA4 GBE1 SOS1 SYT1 AKAP12 LINGO2 PHLDA1 ZBTB20 ZNF292 B3GALT1
SCN9A CDH10 WDR45B COPA STC1 USP34 SEC31A CADM2 DCAF7 BIRC6 TANC2 ZNF148 HELZ CD36 FAM13A SETD5 ZCCHC7 BCAT1 TOMM20 MAML2 KDM5B DPH6 KPNB1 RTN4 COL4A5
ACBD3 UBE2E2 MTSS2 DLC1 SLC25A37 BNIP3L IARS1 NCAM2 CENPF P4HA1 NUFIP2 GARS1 SRP54 RHOA PIBF1 BRWD1 IGFBP3 PRTG SCARB1 TENT5A PTMA FNBP1 NUP58 FTH1 KDM2A
UBA6 SPARC PFKFB4 RPS6KC1 MDM2 STARD4 USP3 YEATS2 CPED1 SLC39A11 GPRC5A SLITRK6 ANGPT1 ZFP36L1 IGF2BP3 CBX3 CHD9 SMC4 SEPTIN2 HMGA1 NBAS NPEPPS PLEKHA5 SEC63 COL6A1
